# CP-944629-7497

Organism: Homo sapiens
Source: Harmonizome dataset CMAP Signatures of Differentially Expressed Genes for Small Molecules
Set type: small molecule perturbation
Association: gene-small molecule associations by differential expression of gene following small molecule perturbation
Measurement: gene expression by microarray

Increased expression (100):
AK2, AP3S2, APLP1, ARIH2, ARVCF, ASPHD1, B4GALT1, C14orf93, C1orf56, CACNA1H, CAMK1, CASP1, CDC42BPA, CDK18, CDK19, CELSR3, CEP290, CHKB, CLCA1, CRTC1, CUL9, CYP2A6, DALRD3, DNM2, EFNB3,
EMID1, ESR1, EXOC7, FAM50B, FEM1B, GBP2, GMEB1, GSAP, GSTT1, H2AC16, HDAC7, IKBKE, JUN, KCTD17, KCTD7, LDAH, LMO4, LONP2, LRRC61, LTB4R, MAP3K12, MAPRE3, MED18, MGAT3, MRPS11,
MTMR2, NAIP, NECAB2, NFAT5, OVGP1, PAIP2B, PARD3, PDGFA, PHKA2, PLA2G15, PLPPR2, POFUT1, POLR3G, PPFIA3, PPP1R7, PRSS16, PSEN2, RAB11FIP3, RAB35, RABGAP1, RANBP3, RASAL2, RPS28, SIX1, SLC16A3,
SLC25A40, SLC48A1, SLC7A11, SMC4, SNW1, STX3, SUN1, SYBU, TRAK1, TRIM45, TRIO, TTC28, TTLL3, U2AF2, URI1, VAMP1, VDR, WSB1, ZBTB14, ZCCHC24, ZNF253, ZNF444, ZNF609, ZNF821, ZNF93

Decreased expression (98):
ABCC4, ACADS, ARMC6, BGLAP, C11orf21, C21orf91, C22orf46P, CALML5, CD1A, CD8A, CDADC1, CHST1, COX6A2, CRYBB2P1, CRYBG3, CTAGE9, CYB5R2, DCUN1D2, DDX31, DLEU2, DNAJC24, EHMT1, ELP6, FBXO46, FCN3,
FFAR2, FLNC, FRMD1, GABRR2, GALNT12, GDAP1, GFI1, GNAT2, GNAZ, GNG3, GNG4, GSTCD, H2AC14, HCRTR2, HERC5, HPN, IL36RN, INKA2, ITIH2, KATNBL1, KCNAB3, KCNMB1, KIF5A, KLHL25, KRT83,
LGALS2, LINC00260, MADCAM1, MAFB, MAL, MAP3K8, MBIP, MORN1, MST1R, MUC3A, MYO1F, OR2F1, OTUD3, PCDHGB5, PHOX2A, PLEKHA2, PRDM14, PRDM5, PROCR, PUS7L, RNF122, RNF170, RPL23AP32, SHARPIN, SLC28A1,
SLC30A4, SLC35F5, SLC9A8, SLPI, SMARCD3, SNTA1, SNX29, SPAG4, SPINK1, SPINK5, STAG3L4, STAT5A, TFAP4, THSD4, TLR2, TNFRSF17, TRPC5, TSGA10, TUBA4B, TUBA8, UPK3A, YIF1B, ZNF141
